Organism: Homo sapiens
Source: Enrichr library LINCS L1000 Chem Pert
Set type: genes differentially expressed after treatment with a drug or compound
Resource: https://clue.io/

Up-regulated or higher (69):
PSMD10, ADCYAP1, BECN1, MRPL24, HMGA2, SYNRG, NPDC1, ZNF148, DOCK9, CPOX, G3BP1, TAF4, KCNJ12, TCP10L3, HUS1, IGF1R, SFRP1, IL6ST, KCNK15, ZNF821, CDH3, AP1S1, PRKX, ZNF669, ACD,
NRIP1, ASB4, CSK, HDLBP, ITGA8, ANPEP, IGKC, TBC1D1, PARM1, REEP4, TJAP1, EID1, TDRD3, CACNB2, DNMT1, LAT2, XK, NPAS1, KLHL9, IL16, INF2, TAPBPL, AGER, NRXN2, TLX2,
DPF2, MSX1, IFT20, HUNK, CXCR4, NPEPL1, TAF6, ING1, TANK, NPAS2, LAMA5, RREB1, HACL2, DICER1, ARHGDIA, PPP1R14B, ZNF83, YIPF1, RPA1

Down-regulated or lower (53):
ABCC6 ABCC8 ACYP2 ADD3 AGXT ARHGAP25 ARHGAP35 ASMT ATP5MG BAX BCAT1 BCLAF1 BRD3OS BTC CALM1 CARTPT CASP10 CD27 CHD3 CHD7 CLDN7 CLEC1B CLXN CORO1A COX7B
CPSF1 DNAJC22 DNAJC9 DSP EEF1D ELK4 ESS2 ETHE1 FAS FASTKD1 FBXO38 FTSJ1 GM2A HCG4 HNRNPL IGF1R IL27RA SKIC2 VCL ZNF783 ZNF787 ZNF79 ZNHIT2 ZNHIT3 ZNHIT6
ZSCAN12 ZSCAN16 ZYX

Gene set: CPC013 NPC 24H-c1386-10.0
